Gene list: bmi1 17452456 medulloblastoma lof human gpl570 gds2724 (part 1 of 3)
Species: Homo sapiens
Database: Enrichr library TF-LOF Expression from GEO
Study: GDS2724
Set type: genes differentially expressed after knockdown, knockout, mutation or overexpression of the named gene
Resource: http://www.ncbi.nlm.nih.gov/geo/

Up-regulated or higher (7123):
1553275_S_AT 1553398_AT 1554007_AT 1555461_AT 1557193_AT 1557538_AT 1557882_AT 1558600_A_AT 1559035_A_AT 1562416_AT 1564129_A_AT 1565566_A_AT 1565862_A_AT 206936_X_AT 207730_X_AT 210230_AT 210500_AT 214345_AT 214353_AT 214386_AT 214801_AT 215811_AT 215871_AT 216225_AT 216342_X_AT
216380_X_AT 216505_X_AT 216565_X_AT 216650_AT 217249_X_AT 217256_X_AT 217313_AT 217314_AT 217322_X_AT 217401_AT 217622_AT 217664_AT 220467_AT 220572_AT 220702_AT 220969_S_AT 221159_AT 221589_S_AT 221648_S_AT 222275_AT 222288_AT 222339_X_AT 224989_AT 225640_AT 228180_AT
228275_AT 228549_AT 228643_AT 228740_AT 229011_AT 229206_AT 229264_AT 229395_AT 229434_AT 229607_AT 229757_AT 229907_AT 229952_AT 230097_AT 230350_AT 230655_AT 230663_AT 231199_AT 231249_AT 231311_AT 234399_AT 234460_AT 235053_AT 235123_AT 235399_AT
235459_AT 235493_AT 235629_AT 235716_AT 235819_AT 235847_AT 236109_AT 236322_AT 236411_AT 236883_AT 236921_AT 236969_AT 237085_X_AT 237097_AT 237104_AT 237218_AT 237552_AT 237768_X_AT 237878_AT 237885_AT 238032_AT 238135_AT 238501_AT 238566_AT 238876_AT
238882_AT 238933_AT 238967_AT 239121_AT 239336_AT 239692_AT 239703_AT 239780_AT 239851_AT 239866_AT 239892_AT 239926_AT 239959_X_AT 240016_AT 240170_AT 240234_AT 240240_AT 240355_AT 240393_AT 240733_AT 240772_AT 241036_AT 241242_AT 241321_AT 241400_AT
241410_AT 241448_AT 241702_AT 241737_X_AT 241777_X_AT 241798_AT 241824_AT 241845_AT 241867_AT 241897_AT 241906_AT 241916_AT 241993_X_AT 242008_AT 242018_AT 242066_AT 242087_X_AT 242115_AT 242139_S_AT 242218_AT 242238_AT 242241_X_AT 242245_AT 242300_AT 242374_AT
242440_AT 242453_AT 242553_AT 242593_AT 242609_X_AT 242611_AT 242633_X_AT 242673_AT 242742_AT 242749_AT 242751_AT 242772_X_AT 242787_AT 242836_AT 242878_AT 242886_AT 242926_AT 243037_AT 243305_AT 243368_AT 243405_AT 243514_AT 243519_AT 243554_AT 243646_AT
243808_AT 243931_AT 243966_AT 244040_AT 244078_AT 244086_AT 244160_AT 244172_AT 244271_AT 244302_AT 244486_AT 244637_AT 244658_AT 244753_AT 244802_AT 244803_AT AA001615 AA004300 AA031832 AA034014 AA042983 AA046241 AA057437 AA079839 AA133285
AA137038 AA156240 AA167270 AA167563 AA178980 AA195485 AA204654 AA243143 AA279691 AA329676 AA331548 AA348683 AA412283 AA416829 AA417078 AA421334 AA424567 AA430150 AA453791 AA470761 AA477687 AA478537 AA480392 AA489100 AA502999
AA504249 AA504261 AA521136 AA521218 AA526970 AA554945 AA565051 AA572675 AA618295 AA621980 AA632758 AA648502 AA654772 AA678006 AA678124 AA682425 AA682539 AA682595 AA682674 AA699346 AA699673 AA700650 AA701380 AA702930 AA703310
AA707411 AA725362 AA732944 AA740675 AA747287 AA748520 AA758032 AA758906 AA760738 AA765786 AA766897 AA767131 AA810265 AA824321 AA825563 AA833902 AA861078 AA863112 AA868356 AA868500 AA883831 AA907029 AA913146 AA922213 AA928542
AA938663 AA947596 AA947873 AA954908 AA969163 AA973551 AADAT AAGAB AAK1 AAR2 AARS2 AASDHPPT AASS AB037854 AB062477 AB062488 ABAT ABCA1 ABCA3 ABCA5 ABCB4 ABCB6 ABCB8 ABCB9 ABCC1
ABCC10 ABCC3 ABCC4 ABCC5 ABCD3 ABCD4 ABCF2 ABHD12 ABHD14B ABHD15 ABHD16A ABHD17B ABHD2 ABHD4 ABHD6 ABHD8 ABI1 ABI2 ABLIM1 ABR ABRACL ABRAXAS2 ACACA ACAD10 ACAD9
ACADSB ACAP3 ACBD5 ACBD6 ACER3 ACIN1 ACKR3 ACLY ACMSD ACOT13 ACOT8 ACOT9 ACOX1 ACP1 ACP2 ACP5 ACRBP ACSF2 ACSS3 ACTA2 ACTB ACTN1 ACTR2 ACTR3 ACTR3C
ACTR6 ACTR8 ACVR1 ACVR1B ACVR2A ACVR2B ACYP1 ADA ADAM10 ADAM12 ADAM17 ADAM19 ADAM21 ADAM28 ADAM9 ADAMTS1 ADAMTS15 ADAMTS3 ADAMTS5 ADAMTS6 ADAMTS9 ADAMTSL1 ADAP2 ADCK2 ADCY2
ADCY3 ADCY6 ADCY7 ADCY8 ADCY9 ADD1 ADD3 ADGB ADGRB2 ADGRE1 ADGRE2 ADGRE5 ADGRF4 ADGRG1 ADGRG4 ADGRG6 ADGRL1 ADGRL2 ADH5 ADI1 ADM ADM5 ADNP ADORA1 ADPGK
ADPRS ADRB2 ADSL ADSS1 ADTRP AEBP1 AF009316 AF010144 AF023203 AF052140 AF070579 AF070620 AF075045 AF075070 AF085839 AF085924 AF085963 AF085971 AF085978 AF086225 AF086387 AF086443 AF086493 AF086534 AF113008
AF130074 AF131798 AF143866 AF159093 AF279782 AF289576 AF289615 AF339768 AFDN AFF3 AFF4 AFG2A AFG2B AGAP1 AGAP3 AGAP4 AGAP5 AGFG1 AGFG2 AGGF1 AGPAT2 AGPAT3 AGPAT4 AGPAT4-IT1 AGPAT5
AGPS AGRN AHCTF1 AHCYL1 AHNAK AHNAK2 AI017540 AI018256 AI018561 AI018793 AI023320 AI027761 AI027959 AI038071 AI052701 AI064690 AI075039 AI075924 AI078248 AI081227 AI082004 AI084489 AI125670 AI128130 AI138766
AI139993 AI140531 AI149678 AI184609 AI189822 AI247368 AI252004 AI275776 AI277883 AI280328 AI291804 AI301111 AI306990 AI307760 AI308174 AI308176 AI335004 AI341258 AI347128 AI356405 AI361034 AI367357 AI370381 AI372850 AI373107
AI380495 AI380514 AI384076 AI393727 AI420817 AI435163 AI435586 AI446064 AI457965 AI458686 AI458998 AI475033 AI494291 AI536637 AI560305 AI565054 AI569482 AI580163 AI590207 AI611074 AI612775 AI613089 AI631201 AI631210 AI633559
AI633618 AI634411 AI652000 AI652864 AI652899 AI653240 AI653318 AI655467 AI656634 AI656728 AI657072 AI660254 AI672356 AI674685 AI685845 AI693516 AI694327 AI697792 AI700882 AI701591 AI701798 AI701857 AI702720 AI703165 AI732133
AI733288 AI733506 AI733797 AI741645 AI742383 AI742901 AI743880 AI744451 AI754928 AI755057 AI760366 AI760942 AI792565 AI797677 AI797678 AI797788 AI800998 AI803010 AI806045 AI806586 AI807404 AI809373 AI809719 AI810266 AI810632
AI810669 AI810826 AI814053 AI814116 AI816790 AI820802 AI821726 AI821780 AI827550 AI828075 AI829721 AI831470 AI859031 AI862542 AI863675 AI869532 AI871160 AI871356 AI872374 AI885368 AI887749 AI906424 AI915861 AI921844 AI927957
AI939373 AI955765 AI972599 AI978754 AI986112 AI990122 AIF1L AIG1 AIP AIRE AJ011598 AJ011601 AJ227860 AK000106 AK000777 AK000839 AK000850 AK001127 AK001151 AK021486 AK021556 AK021739 AK021804 AK021807 AK021913
AK021988 AK022028 AK022040 AK022136 AK022181 AK022350 AK022804 AK023121 AK023294 AK023865 AK024135 AK024142 AK024143 AK024185 AK024187 AK024250 AK024373 AK024470 AK024534 AK024543 AK024680 AK024681 AK024805 AK024838 AK024860
AK024881 AK024937 AK024988 AK025089 AK025143 AK025173 AK025193 AK025238 AK025276 AK025360 AK025552 AK025759 AK025975 AK026026 AK026429 AK026452 AK026716 AK026743 AK026764 AK026853 AK026905 AK026967 AK027254 AK056419 AK090477
AK091277 AK092114 AK093362 AK094652 AK095089 AK095510 AK096029 AK096687 AK097161 AK097868 AK098337 AK1 AK2 AK3 AK4 AK5 AKAP1 AKAP13 AKAP8L AKR1B1 AKR1C3 AKR7A2 AKT2 AKT3 AL036662
AL037626 AL040152 AL040222 AL041381 AL042817 AL046412 AL049233 AL049280 AL049357 AL049434 AL049443 AL050053 AL050136 AL080077 AL080190 AL080215 AL109698 AL109783 AL110175 AL117447 AL117486 AL117488 AL117546 AL117560 AL117598
AL137309 AL137360 AL137705 AL157423 AL163227 AL355689 AL357212 AL359603 AL359605 AL360198 AL365407 AL536101 AL563613 AL713694 AL832038 AL832061 AL832319 AL832493 AL832503 AL832672 AL832806 AL833022 AL833045 AL833111 AL833239
AL833266 AL833307 AL833462 AL833811 ALCAM ALDH1L2 ALDH3A2 ALDH3B2 ALDH6A1 ALDH7A1 ALDOA ALG1 ALG10B ALG12 ALG3 ALG6 ALG8 ALKBH2 ALKBH5 ALOX5 ALOX5AP ALS2 AMBN AMBRA1 AMDHD1
AMFR AMIGO1 AMIGO2 AMMECR1 AMMECR1L AMOT AMOTL1 AMPD2 AMZ2 ANAPC13 ANAPC16 ANAPC5 ANAPC7 ANGEL1 ANGPTL2 ANGPTL8 ANKFY1 ANKH ANKHD1 ANKLE2 ANKRD1 ANKRD10 ANKRD11 ANKRD12 ANKRD13B
ANKRD13C ANKRD13C-DT ANKRD13D ANKRD23 ANKRD28 ANKRD36 ANKRD36B ANKRD39 ANKRD42 ANKRD46 ANKRD9 ANKS1A ANO10 ANO2 ANO6 ANO8 ANP32A ANP32E ANPEP ANTXR2 ANXA11 ANXA2 ANXA3 ANXA4 ANXA6
ANXA7 AOPEP AP1G1 AP1S1 AP1S2 AP2B1 AP2S1 AP3S1 AP3S2 AP5M1 AP5S1 AP5Z1 APBA3 APBB2 APBB3 APC APCDD1L APH1A APH1B API5 APIP APLP2 APOBEC3C APOOL APPBP2
APPL1 APTX AQP1 AQP11 AQP3 AQP4 ARAF ARAP1 ARAP3 ARB2A ARF1 ARF3 ARF4 ARFGAP1 ARFGAP3 ARFIP1 ARG2 ARHGAP12 ARHGAP18 ARHGAP19 ARHGAP20 ARHGAP23 ARHGAP26 ARHGAP29 ARHGAP31
ARHGAP35 ARHGAP5 ARHGDIB ARHGEF10L ARHGEF11 ARHGEF17 ARHGEF2 ARHGEF26 ARHGEF3 ARHGEF37 ARHGEF40 ARHGEF6 ARID1A ARID1B ARID2 ARID4A ARIH1 ARIH2 ARL1 ARL14EP ARL2 ARL3 ARL4A ARL4C ARL5A
ARL5B ARL6IP4 ARL8B ARLN ARMC1 ARMC10 ARMC8 ARMC9 ARMCX1 ARMCX2 ARMCX3 ARMCX5 ARMH3 ARNT ARPC1A ARPC2 ARPC3 ARPC5 ARPC5L ARPP19 ARSB ARSD ARSK ARV1 ASAP1
ASB8 ASF1A ASH2L ASIC2 ASMTL ASPH ASPHD1 ASPHD2 ASPM ASPNAT ASS1 ASXL1 ASXL2 ATE1 ATF1 ATF3 ATF6 ATF7 ATG10 ATG12 ATG13 ATG16L2 ATG2A ATG2B ATG4B
ATG5 ATG9A ATG9B ATL3 ATM ATMIN ATOH8 ATOSB ATP10D ATP11A ATP11B ATP11C ATP13A1 ATP13A2 ATP1A1 ATP1B1 ATP1B2 ATP1B3 ATP2A2 ATP2B1 ATP2B4 ATP5F1A ATP5F1C ATP5F1D ATP5F1E
ATP5MC2 ATP5MC3 ATP5ME ATP5MF ATP5MG ATP5MJ ATP5PB ATP5PD ATP5PF ATP5PO ATP6AP1 ATP6V0A2 ATP6V0D1 ATP6V0E1 ATP6V1A ATP6V1B2 ATP6V1C1 ATP6V1D ATP6V1F ATP6V1G1 ATP7B ATP8A2 ATP8B1 ATP8B2 ATP8B3
ATP9B ATPAF1 ATRIP ATRN ATRX ATXN1 ATXN10 ATXN2 ATXN3 ATXN3L AU144005 AU144266 AU144406 AU144449 AU144887 AU144956 AU145394 AU145607 AU145719 AU146834 AU146924 AU146945 AU146983 AU147192 AU147194
AU147253 AU147828 AU147983 AU148260 AU148611 AU150231 AU151107 AU151342 AU153281 AU154125 AU154942 AU155030 AU155112 AU155234 AU157823 AU157881 AU158358 AU158383 AU158442 AU159344 AU159357 AUNIP AUP1 AURKA AURKAIP1
AURKB AURKC AUTS2 AV650953 AV661977 AV700050 AV700591 AV702506 AV704610 AV705803 AV707343 AV708945 AV712413 AV722510 AV735587 AV736963 AV738585 AV741679 AV756026 AV763524 AV764378 AVL9 AW001186 AW003130 AW003893
AW014345 AW014374 AW023610 AW024350 AW025766 AW025980 AW026295 AW044663 AW057518 AW071789 AW074143 AW080025 AW081685 AW082329 AW084125 AW086258 AW090199 AW134485 AW134826 AW135003 AW135556 AW135616 AW136032 AW136338 AW137224
AW138143 AW138872 AW149422 AW195351 AW195610 AW205632 AW205964 AW207701 AW207738 AW242820 AW243154 AW243272 AW268719 AW269447 AW270105 AW272333 AW291332 AW291485 AW292765 AW293296 AW293315 AW293826 AW293849 AW296190 AW296205
AW296451 AW296615 AW298119 AW298141 AW300612 AW340015 AW361623 AW367380 AW376955 AW418842 AW439242 AW450601 AW451086 AW451634 AW451999 AW452656 AW469515 AW512988 AW518888 AW582267 AW601184 AW612461 AW613929 AW628665 AW629304
AW664026 AW665279 AW771958 AW802645 AW836210 AW874029 AW880875 AW937500 AW953794 AW953952 AW954199 AW962413 AW962458 AW972765 AW974998 AW975013 AW977986 AW978350 AW978811 AW979182 AXL AZGP1 AZI2 AZIN1 B3GALT6
B3GAT3 B3GLCT B3GNT1 B3GNT2 B3GNT9 B4GALNT1 B4GALT1 B4GALT3 B4GALT4 B4GALT7 BABAM2 BABAM2-AS1 BACE1 BACE2 BACH1 BAG1 BAG2 BAG5 BAHCC1 BAIAP2 BAIAP2-DT BANF1 BANP BARX1 BATF3
BAX BAZ1A BBIP1 BBLN BBS10 BBS9 BBX BC002811 BC007784 BC008618 BC008637 BC012429 BC013247 BC013392 BC013914 BC014936 BC015159 BC015443 BC016022 BC016767 BC017896 BC017920 BC017991 BC018087 BC018364
BC019875 BC020911 BC021806 BC022569 BC023574 BC025343 BC027347 BC027486 BC029471 BC029533 BC030121 BC030753 BC030754 BC033052 BC033528 BC033560 BC033643 BC033981 BC035096 BC035380 BC035773 BC036260 BC036614 BC037412 BC037537
BC037784 BC037848 BC037874 BC037893 BC038187 BC038536 BC038556 BC038723 BC039091 BC039348 BC039472 BC040287 BC040576 BC040647 BC042016 BC042590 BC042916 BC043418 BC043517 BC043574 BCAN BCAP29 BCAR1 BCAS2 BCCIP
BCL10 BCL11A BCL2L1 BCL2L11 BCL2L13 BCL7A BCL9L BCLAF1 BCOR BDKRB1 BDKRB2 BDNF BE044193 BE048525 BE048655 BE068893 BE143535 BE156417 BE178418 BE207755 BE222041 BE277340 BE326919 BE348318 BE349858
BE383308 BE388027 BE397239 BE408123 BE468039 BE501549 BE503430 BE503981 BE551047 BE551840 BE670551 BE670797 BE672045 BE742377 BE787063 BE856302 BE856688 BE856980 BE883841 BE962709 BE968576 BECN1 BEGAIN BEND5 BET1
BEX1 BEX2 BEX3 BF055144 BF056892 BF056923 BF059124 BF059698 BF062694 BF109132 BF110792 BF110847 BF111884 BF112006 BF114768 BF125564 BF196252 BF196874 BF197118 BF197535 BF197694 BF197705 BF197708 BF221850 BF223007
BF432941 BF433103 BF437720 BF438106 BF438330 BF448159 BF448300 BF476558 BF477544 BF507344 BF508891 BF509184 BF509371 BF511339 BF511954 BF512254 BF512491 BF512846 BF513233 BF513240 BF513404 BF514096 BF514098 BF514864 BF515158
BF515552 BF591282 BF591288 BF592008 BF593636 BF674612 BF675806 BF676361 BF679700 BF685182 BF691045 BF724733 BF725688 BF841212 BF843343 BF906891 BF954306 BF968097 BF970431 BF982920 BFAR BG026159 BG106093 BG109597 BG112263
BG149568 BG149765 BG222258 BG260337 BG280919 BG389789 BG401950 BG403162 BG403361 BG435723 BG478726 BG547809 BG717200 BG928538 BGN BHLHE40 BHLHE41 BI520422 BI549704 BI756357 BICC1 BICD1 BICD2 BIRC2 BIRC6
BIRC7 BKGD BLMH BLNK BLOC1S1 BLOC1S2 BLOC1S4 BLOC1S5 BLOC1S6 BLTP1 BLVRA BLVRB BM352108 BM353142 BM680082 BM684993 BM717927 BM987612 BMAL2 BMI1 BMP1 BMP2K BMP5 BMP6 BMP7
BMPER BMPR2 BNC2 BNIP3 BNIP3L BOC BOD1 BORCS7 BPIFB1 BPNT2 BPTF BQ024490 BQ184262 BQ777552 BRCA1 BRCC3 BRD1 BRD10 BRD3 BRD7 BRD8 BRD9 BRINP1 BRINP2 BRK1
BROX BRPF1 BSDC1 BSG BSPRY BST1 BTAF1 BTBD1 BTBD19 BTBD3 BTBD7 BTD BTF3L4 BTF3P11 BTN2A1 BTN2A2 BTN3A1 BTN3A2 BTN3A3 BU176936 BU681135 BU683708 BU789637 BU928170 BU955063
BUB1 BUB3 BZW1 BZW2 C11orf24 C11orf58 C11orf68 C12orf57 C14069 C14orf119 C14orf132 C14ORF56 C16orf89 C17orf100 C17orf58 C18965 C18orf32 C1GALT1 C1GALT1C1 C1orf116 C1orf35 C1orf52 C1orf53 C1orf54 C1QBP
C1QTNF12 C1QTNF5 C1QTNF9 C1RL-AS1 C21orf91 C2CD2 C2CD2L C2orf76 C3 C3orf38 C4orf46 C5orf22 C5orf24 C6orf120 C6orf136 C6orf52 C6orf62 C6orf89 C8G C8orf44 C8orf74 C9orf163 C9orf40 C9orf78 C9orf85
CA1 CA12 CA13 CA14 CA2 CA3 CA418310 CA430403 CA448125 CAAP1 CAB39 CABLES1 CABP4 CACHD1 CACNA1H CACUL1 CACYBP CAD CADM1 CADM2 CALB2 CALD1 CALM1 CALM3 CALML4
CALR CALU CAMK2G CAMK2N1 CAMKK2 CAMSAP2 CAMTA1 CAND1 CANT1 CANX CAP1 CAPG CAPN1 CAPN10 CAPN15 CAPN2 CAPNS1 CAPRIN1 CAPRIN2 CAPS2 CAPZA2 CAPZB CARD10 CARM1 CARMIL1
CARMN CARNMT1 CASK CASP1 CASP10 CASP2 CASP4 CASP6 CASP8 CASP9 CAST CASZ1 CAT CAV1 CAV2 CAVIN1 CBFA2T2 CBFB CBLL1 CBS CBX4 CBX5 CC2D1A CC2D1B CCAR1
CCDC117 CCDC126 CCDC13 CCDC142 CCDC150 CCDC158 CCDC169 CCDC183 CCDC25 CCDC34 CCDC40 CCDC47 CCDC50 CCDC6 CCDC68 CCDC71L CCDC80 CCDC82 CCDC85A CCDC88A CCDC88C CCDC9 CCDC90B CCDC91 CCDC92
CCDC93 CCDC9B CCKAR CCL17 CCL20 CCL3L3 CCL7 CCL8 CCN1 CCN2 CCN3 CCNB1 CCNC CCND1 CCND2 CCNG2 CCNH CCNI CCNL1 CCNY CCNYL1 CCSER2 CCT4 CCT5 CCT6A
CCZ1B CD109 CD160 CD164 CD1B CD1D CD200 CD24 CD274 CD276 CD2AP CD2BP2 CD320 CD33 CD44 CD46 CD47 CD55 CD58 CD59 CD6 CD70 CD80 CD82 CD83
CD84 CD99 CDC14B CDC16 CDC20B CDC25C CDC26 CDC37L1 CDC42 CDC42BPA CDC42BPB CDC42EP3 CDC42EP5 CDC42SE2 CDC50A CDC5L CDC7 CDC73 CDCA3 CDCA7L CDCP1 CDH10 CDH11 CDH2 CDH22
CDH24 CDK1 CDK12 CDK13 CDK14 CDK16 CDK19 CDK2 CDK20 CDK4 CDK5R1 CDKAL1 CDKN1C CDKN2A CDKN2A-AS1 CDKN3 CDR2 CDRT15L2 CDS1 CDS2 CDYL2 CEACAM1 CEBPG CEL CELF1
CELF2 CELSR1 CELSR2 CELSR3 CEMIP CEMIP2 CENPF CENPN CENPT CENPV CEP104 CEP152 CEP164 CEP170B CEP20 CEP250 CEP295 CEP41 CEP43 CEP68 CEP70 CEP83-DT CEP97 CEPT1 CERCAM
CERS2 CERS6 CERT1 CES1 CETN2 CETN3 CFAP20 CFAP263 CFAP300 CFAP36 CFAP410 CFAP91 CFAP97 CFDP1 CFHR1 CFI CFL1 CFL2 CFLAR CGGBP1 CHAMP1 CHCHD10 CHCHD2 CHCHD4 CHCHD7
CHD1 CHD1L CHD2 CHD4 CHD6 CHD7 CHD9 CHEK1 CHGB CHI3L1 CHKB-CPT1B CHL1 CHLSN CHMP1B CHMP2A CHMP2B CHMP3 CHMP4A CHMP4B CHMP4C CHMP5 CHN1 CHN2 CHORDC1 CHP1
CHPF2 CHPT1 CHRAC1 CHRDL1 CHRFAM7A CHRM3 CHRNA9 CHST10 CHST11 CHST12 CHST14 CHST2 CHST3 CHST7 CHSY1 CHSY3 CHTOP CHURC1 CIAO2A CIAPIN1 CIB2 CILK1 CIPC CIRBP CISD1
CISD2 CISD3 CIT CIZ1 CKAP2 CKAP4 CKLF CKMT1A CLASP2 CLASRP CLCC1 CLCN3 CLCN4 CLCN5 CLCN6 CLCN7 CLDN1 CLDN11 CLDN15 CLDN16 CLDN18 CLDN23 CLDND1 CLGN CLIC1
CLIC4 CLIC6 CLINT1 CLIP1 CLIP3 CLK4 CLMP CLN3 CLN5 CLN6 CLN8 CLNS1A CLP1 CLPTM1 CLPTM1L CLPX CLSPN CLSTN1 CLTA CLU CLUHP3 CMAS CMBL CMIP CMPK2
CMTM3 CMTM4 CMTM6 CNGB1 CNIH3 CNIH4 CNNM1 CNNM2 CNNM3 CNNM4 CNOT1 CNOT12 CNOT2 CNOT4 CNOT6 CNOT6L CNOT7 CNOT8 CNOT9 CNPY1 CNPY3 CNST CNTN3 CNTNAP1 CNTNAP2
CNTNAP3 COA1 COA5 COCH COG2 COG3 COG4 COL12A1 COL13A1 COL16A1 COL18A1 COL1A1 COL1A2 COL21A1 COL27A1 COL3A1 COL4A1 COL4A2 COL5A1 COL5A2 COL6A1 COL6A2 COL7A1 COL8A2 COLGALT1
COLGALT2 COMMD1 COMMD10 COMMD2 COMMD3 COMMD4 COMMD5 COMMD6 COMMD8 COMT COPA COPB2 COPE COPRS COPS2 COPS3 COPS4 COPS5 COPS6 COPS7A COPS8 COPS9 COPZ1 COQ3 COQ5
COQ7 CORO1B CORO1C CORO2B COX11 COX14 COX15 COX17 COX4I1 COX5B COX6B1 COX6C COX7A2L COX7B COX7B2 COX7C COX8A COXFA4 COXFA4L3 CPA4 CPAP CPD CPE CPEB1 CPM
CPNE1 CPNE3 CPNE8 CPNE9 CPPED1 CPQ CPSF3 CPSF6 CPT1C CPT2 CPXM2 CR2 CRAT CRB1 CRBN CRCP CREB1 CREB3L1 CREB3L2 CREB3L4 CREBL2 CRELD1 CRELD2 CREM CRIM1
CRIP1 CRIP2 CRIPAK CRIPT CRISPLD2 CRK CRKL CRLF3 CRLS1 CRNKL1 CROCCP2 CRTAP CRTC3 CRYAB CRYBB1 CRYBB2 CRYBG1 CRYBG2 CRYGC CSDE1 CSE1L CSF1 CSF2 CSF2RB CSGALNACT1
CSMD2 CSN3 CSNK1A1 CSNK1G1 CSNK1G2 CSNK1G3 CSPG4 CSPG4P1Y CSPG5 CSPP1 CSRP2 CST9 CSTF1 CSTF2T CT47A1 CTBP1 CTBP2 CTBS CTDSP2 CTDSPL2 CTH CTHRC1 CTNNA1 CTNNB1 CTNND1
CTNS CTPS1 CTPS2 CTR9 CTSA CTSB CTSC CTSK CTSL CTSS CTTN CTTNBP2NL CTU2 CUEDC2 CUL2 CUL4B CUL5 CUL9 CUTALP CUTC CUX1 CWC27 CXCL1 CXCL12 CXCL14
CXCL16 CXCL2 CXCL5 CXCL8 CXCR4 CXorf38 CXXC4 CXXC5 CYB561 CYB561A3 CYB5A CYB5D1 CYB5R4 CYBB CYBRD1 CYC1 CYCS CYFIP1 CYLD CYP11A1 CYP17A1 CYP1B1 CYP2C8 CYP2C9 CYP2D6
CYP2J2 CYP4X1 CYP51A1 CYRIB CYS1 CYTH1 CYTH2 CYTL1 D17207 D59900 D81004 DAB2 DAB2IP DAG1 DAGLB DAP DAP3 DAPK3 DAXX DAZ4 DAZAP1 DAZAP2 DBF4B DBI DBN1
